Organism: Homo sapiens
Source: Harmonizome dataset LINCS L1000 CMAP CRISPR Knockout Consensus Signatures
Set type: gene perturbation
Association: gene-gene associations by differential expression of gene A following perturbation of gene B
Measurement: gene expression by L1000 assay

Increased expression (249):
BIRC5, PLK1, FGFR3, NT5DC2, S100A9, HTRA1, FABP7, IDH2, P3H2, TIMM22, KIF20A, AURKB, GPX3, RNF167, POLR2L, APMAP, LAPTM4B, DNASE1L3, CST7, PKM, LTF, FCER1A, S100A8, DCXR, LEPR,
NUSAP1, SNCA, GSTA4, LCN2, SLC3A1, FASN, COPS7A, KLHDC3, DLGAP5, AUTS2, CHKB, BCAT2, PRG2, PPP3CB, CHI3L1, CTNND1, PSRC1, SLC25A11, MAD2L1, TGFB1, PIMREG, ZNF580, TMEM158, CCNA2, JCHAIN,
ENG, FIS1, H2AX, NPY, RXRA, TOP2A, ITGAE, RPA3, ZNF274, MRPL12, EPHB4, PRKAR2B, LST1, MCM6, ARHGAP22, TARP, IMPA2, CRYM, TRIB2, TTC38, DIPK1A, AMD1, CEACAM8, TMEM38B, EHD2,
DENND2B, CLC, TNNT1, NXN, FOXM1, KIF11, XCL1, LSP1, CCNF, PTMS, IFNAR1, CD300A, SLC37A4, BCL11A, CTSK, LSM2, SLC5A6, BIN1, BTBD2, TPSAB1, CCNB2, TECR, PPP1R3C, NRGN, DEFA4,
GLO1, ABCC4, SDHAF3, BPI, PRUNE2, NPTX2, AKR7A2, ECI2, IGFBP4, CTSD, FXYD2, ATP5F1D, GTSE1, FAM30A, SMTN, ZIC1, SIVA1, DGKZ, DCUN1D4, LBR, HACD1, EPHX1, NUCB1, HDAC2, UBE2C,
TPM4, IDO1, ADISSP, CLCA2, NKG7, KAZN, IL2RG, MEIS2, CD8A, SIRT3, DBF4, CDC42BPB, ATN1, AURKA, KIF4A, KDELR1, ALOX5AP, PSIP1, TRMT5, ANP32E, BEX3, ENO2, TBC1D16, LMNB2, ARL4C,
CIT, COPS4, SCAND1, PFKM, CAMP, ABCE1, COQ2, COG2, SVIL, TMEM45A, KDELR2, DCK, RNASE6, TLN1, DLEU1, NNAT, GAMT, MRPS12, FAM162A, NDUFA3, SLC2A4RG, WWTR1, ARG1, ISOC2, TPI1,
ORC5, YKT6, NFATC3, HMGN4, COA3, OLFM4, TRIM28, TMEM106C, POLD2, VCAM1, PTP4A3, FLOT1, UBE2M, ATP11B, FAM234B, ICMT, SRD5A1, MLF2, PFN2, GUCY1B1, HPGD, P4HA1, FCN1, PTPA, TEX30,
RGS1, YWHAE, SAMSN1, FHOD3, S100A12, VDAC3, RXYLT1, COL4A3, POLE2, PDLIM7, CETN2, LSM4, GZMH, TPX2, GPM6A, BCHE, MMP8, SSBP3, GZMB, ITGA4, OIP5, HPF1, SEPHS1, USP13, NSL1,
DACH1, PAFAH1B3, GINS1, GNAO1, PAK1IP1, IGLL1, BANF1, SNU13, UQCRFS1, LIMA1, HP, DEGS1, GNG7, CENPB, EIF4E, UBE2S, NEIL3, SCAMP4, AMPD1, FXYD1, TTC3, COXFA4L2, MBL2, FOXK2

Decreased expression (249):
IFI27 MX1 ISG15 IFI6 HSPA1A IFIT1 IFI44L TRIM22 SLC30A1 NEAT1 OAS3 CDKN1A HMOX1 ISG20 GREM1 IFIT3 OAS2 CD55 MX2 COL15A1 MFAP5 OAS1 RSAD2 ATF3 CXCL8
EIF2S3 PARP12 MIR22HG HERC6 MT1X IFI44 GCH1 S100A10 TAP1 MT1F AMIGO2 CFD TNFRSF10B CA2 INHBA RELB TBX3 FN1 COL5A2 GOLGA8A PCSK5 MT1H IRS2 ELF1 MXRA5
FABP4 IRF9 ADIRF KLF6 MT1G SAMD9 RIGI PLAU CCN2 ZNF281 MT2A DNAJB2 CXCL2 SP110 ANXA1 MCL1 FADS3 GBP2 RGCC PAN2 AKAP12 F13A1 XAF1 COL10A1 TIPARP
MT1E CHGB ARHGEF40 AHNAK IRF7 TXLNA C3 LMO2 C1S LAMB3 FGF13 SP100 DRAM1 MT1HL1 BCAS1 HSPA6 MKNK2 KRT7 RBMS1 MAP1LC3B IGF1R IFIH1 LAMC2 SAT1 ADM
EMP1 SLC31A2 LAMA3 SERPINA1 PMAIP1 TMBIM1 S100P HSPB8 DOCK9 IL6 AQP1 RSRP1 FGFR2 DDX21 CTSA SLC12A2 P4HA2 RTCA ABHD4 RASSF2 SYT1 LIMS1 AREG BAG3 HSP90AA1
ZMAT3 LRRFIP1 RIPK2 CRIP1 SOX4 IKBKE BST2 CST1 EDN3 MICB MYRF KIAA0040 SLC7A11 TENT5A FILIP1L CXCR4 MRPL18 GLRX TFF3 TNFAIP3 MAFB PLK3 RASA4 HLA-B USP18
SNX13 PSMB8 SERPINA5 VAMP1 KLF4 TRIM14 SERPINB5 PLSCR1 PCDH9 MAFG SQSTM1 ITIH5 TAF1D MMP11 SCGB2A2 SPATA2L TIMP1 LMCD1 EFNA1 GCNT3 SERINC1 KRT8 HBEGF GAB2 DAXX
UBE2H CNOT4 BTG2 CEACAM5 SLC20A1 NT5E PHF11 RAB1A BIK RSRC2 SAMD4A IGFBP5 CHN1 ENTPD4 JMJD1C TGIF1 OASL TNIP1 EZR IRS1 CTSC PSAP SERPINB1 SPINK1 IL1R1
BAG2 SRSF5 FBXL12 LAMA2 NFKBIA APLP2 DUSP5 STC1 SLC18A1 FDX1 GULP1 PMEPA1 CLIC4 PIP4K2C MVP DDIT3 ANXA2P2 CFB TM4SF4 COL11A1 ANO1 STAT1 SEC62 UPP1 GABPB1
STAT6 XBP1 GABARAPL1 ELOVL1 NBPF10 EPS8 PANX1 TFF1 GALNT7 TFPI2 SPAG9 CD93 MUC5B CXCL10 FHL2 ACTA2 TMEM176B TRIB3 ABHD3 RGS13 ERP44 CXADR PRNP CXCL5

Set: CELSR2
cadherin, EGF LAG seven-pass G-type receptor 2. The protein encoded by this gene is a member of the flamingo subfamily, part of the cadherin superfamily. The flamingo subfamily consists of nonclassic-type cadherins; a subpopulation that does not interact with catenins. The flamingo cadherins are located at the plasma membrane and have nine cadherin domains, seven epidermal growth factor-like repeats and two laminin A G-type repeats in their ectodomain. They also have seven transmembrane domains, a characteristic unique to this subfamily. It is postulated that these proteins are receptors involved in contact-mediated communication, with cadherin domains acting as homophilic binding regions and the EGF-like domains involved in cell adhesion and receptor-ligand interactions. The specific function of this particular member has not been determined. [provided by RefSeq, Jul 2008] (NCBI Entrez Gene Database, 1952)
Link: https://ncbi.nlm.nih.gov/gene/1952
